Organism: Homo sapiens
Source: Harmonizome dataset Carcinogenome Chemical Perturbation Carcinogenicity Signatures
Set type: small molecule perturbation
Association: gene-small molecule perturbation associations by differential expression of gene following small molecule perturbation
Measurement: gene expression by L1000 assay

Increased expression (30):
PPARG, ELAC2, NUP93, LYRM1, ID2, PLK1, SLC2A6, ACAA1, GNA15, LY6E, ERAL1, TERF2IP, RUVBL1, EVA1B, MTHFD2, PES1, ATP13A1, PTGS2, ATP6V0B, TOMM34, CHMP6, NUP85, HERC6, EBNA1BP2, SUV39H1,
COLGALT1, CTSW, PPIE, FAH, IGF2BP2

Decreased expression (22):
- ACOT9 (acyl-CoA thioesterase 9)
- RSU1 (Ras suppressor protein 1)
- PPIC (peptidylprolyl isomerase C)
- FRS2 (fibroblast growth factor receptor substrate 2)
- TXNRD1 (thioredoxin reductase 1)
- MPC2 (mitochondrial pyruvate carrier 2)
- BUB1B (BUB1 mitotic checkpoint serine/threonine kinase B)
- CASC3 (CASC3 exon junction complex subunit)
- GTF2A2 (general transcription factor IIA subunit 2)
- SLC35A1 (solute carrier family 35 member A1)
- KCTD20 (potassium channel tetramerization domain containing 20)
- SCYL2 (SCY1 like pseudokinase 2)
- MBTPS1 (membrane bound transcription factor peptidase, site 1)
- MAPRE1 (microtubule associated protein RP/EB family member 1)
- MTMR12 (myotubularin related protein 12)
- OR7A5 (olfactory receptor family 7 subfamily A member 5)
- ABHD17B (abhydrolase domain containing 17B, depalmitoylase)
- LDHD (lactate dehydrogenase D)
- KDM3A (lysine demethylase 3A)
- SPRING1 (SREBF pathway regulator in golgi 1)
- PDHA1 (pyruvate dehydrogenase E1 subunit alpha 1)
- FOS (Fos proto-oncogene, AP-1 transcription factor subunit)

Set: CRCGN016_MCF10A.TP53.M_24H:G11
erythrosine 33.66 um perturbation at 24 h in MCF10A.TP53.M (Carcinogenome)
